BC-13-GC37_0.01uM
Homo sapiens, Harmonizome dataset NIBR DRUG-seq U2OS MoA Box Gene Expression Profiles

Dose=0.01uM, N-{[(3s,4s)-4-Benzylpyrrolidin-3-Yl]methyl}-4-Methoxy-3-(3-Methoxypropoxy)-N-(Propan-2-Yl)benzamide, Renin Inhibitors targeting REN (Novartis, 11518143)

Link: https://pubchem.ncbi.nlm.nih.gov/compound/11518143
Set type: drug perturbation
Association: gene-drug perturbation associations by differential expression of gene following drug perturbation
Measurement: gene expression by RNA-seq

Increased expression (6):
COX6A1 NME1-NME2 S100A2 RPLP1 GSTP1 S100A6
